Organism: Mus musculus
Source: Enrichr library RummaGEO DrugPerturbations 2025
Set type: genes differentially expressed after treatment with a drug or compound
Resource: https://rummageo.com/

Up-regulated or higher (7):
Armh2, Cavin2, Ms4a14, Ppp1r36, Rnf144b, Spire2, Sycp2l

Down-regulated or lower (7):
Arl6ip6, Aqp3, Bahcc1, Arid1a, Tor1aip2, Fgf7, Slc2a12

Set: GSE110673,GSE110674 1 V 5 GLUCAGON MOUSE
Study: GSE110673, GSE110674
